Set: Doxapram
Species: Homo sapiens
Database: Enrichr library LINCS L1000 Chem Pert Consensus Sigs
Set type: genes differentially expressed after treatment with a drug or compound
Resource: https://maayanlab.cloud/sigcom-lincs/#/Download

Up-regulated or higher (245):
G3BP1, VCL, PDLIM1, DUSP6, DENND5A, SET, PCLO, STC1, ZDHHC11, CA2, EIF1AY, CEACAM1, MPPED2, CAPN3, TSPYL5, TACSTD2, PLEKHA5, KRT5, PFKFB3, RAN, SUPV3L1, TMEM268, CAP2, ZNF652, LTF,
NOP56, NEFH, IDO1, MSMB, TLN1, COCH, TPM2, LRP4, ADCY1, CBR3, SYNM, NPY, ARNT2, TFDP1, SETBP1, ATP5MC2, TFF1, CTPS1, GCH1, IRS1, MELK, CXCL2, CST1, MTMR11, RFC5,
MDK, EHMT2, SVIL, TGM2, CD200, GSDMB, MUC5B, CLIC3, DIPK1A, SRC, GSDME, LEF1, PSCA, PDZRN3, DKK3, HSPA8, SOX9, CBX1, PRKAR2B, SULT1C2, HSPA2, PTPRF, PRKCA, MMP12, ZMYM3,
ISL1, KCTD15, PKP4, SPRR3, SCML1, HSPH1, SCUBE2, COL4A6, ALDH5A1, WT1, PTPRK, MLPH, RIMBP2, PYGM, SLC14A1, COL7A1, S100A2, TRIB2, FABP5, CXCR4, KRT17, SLC16A1, DNAJA1, ABCC1, HNRNPH3,
RPS4Y1, CENPE, MYRF, LMOD1, OSBPL10, MYH10, OXTR, NUP107, ITPR1, AMIGO2, MARCKSL1, TRA2B, QRSL1, TMX4, TGFB1, KIF20A, HAT1, MUC16, MAP7, DACH1, KRT14, NR4A3, PLAT, TRIM29, BASP1,
SLC27A3, SLC18A2, CAST, SEMA3C, CSGALNACT1, CCNG1, TSPAN8, TP63, RBP1, KLK2, TLK2, HNRNPH1, LAMP1, NKX3-1, HSPA4, CCNA2, ACTC1, DPYSL3, FZD5, PLCB4, TESK1, FABP4, GREB1, PCNA, LXN,
HSPA9, MEIS2, MYLK, RANBP1, ACOT7, ITGB1BP1, HNRNPA3, USP7, FBP1, CST4, PLCL1, HMGA1, TLE4, SRGN, MUC5AC, ACTG2, SEZ6L2, CTSZ, LY6E, KRT23, NR4A2, ABHD2, ATP6V1D, PI3, CSRP1,
AGR2, SLPI, CNN1, CELSR2, STATH, SPCS1, GNAI1, PRR4, CARMIL1, MEF2C, CXCL3, UBAP2, HNRNPU, COG7, GALNT7, ZNF185, GMPR, TNF, LAMP5, BST2, TFAP2C, AQP3, RGCC, MN1, GPD1L,
TNNT1, IL1B, SEPHS1, GJA1, RRS1, SERINC5, ALDH1A2, NAV2, ZNF532, CYCS, MME, LYPD1, CSTA, KDM5D, CD40, IRS2, AUTS2, DES, FHOD3, CALML3, GRIA2, NR4A1, ALDH7A1, PAN2, CRISP3,
ABCC4, CELSR1, DLK1, MYH11, DIO2, GYG2, FZD10, SORBS1, KLK3, MEIS1, MARCKS, GATA2, ROBO1, PTGER4, SCD5, NEDD9, RGS4, ZEB1, IRF8, DUSP1

Down-regulated or lower (243):
ABCA8, ABHD4, ABHD6, ACAT1, ACSL1, ADAM9, ADH1B, ADIRF, ADORA3, AHNAK2, AKR1C1, AKR1C2, AKR1C3, ALB, ALDH8A1, ALOX5AP, ARHGAP29, ARHGEF40, ASPN, ASS1, AXL, BAD, BHMT2, BMP2, BMP4,
BPGM, BRF2, BTG1, C3AR1, CALCA, CCL20, CCN3, CCNG2, CD163, CD59, CDH19, CDKN1A, CEBPZ, CELF2, CFI, CIAO3, CLDN10, CLDN7, CLEC2B, CLEC3B, CLU, COL11A1, COMMD8, COMP, CPB2,
CPVL, CRK, CRLF1, CRYAB, CST6, CTBS, CTSD, CTTN, CXCL12, CYP1B1, CYP26B1, DCLK1, DCPH1, DEFA4, DIO1, DUOX2, EAPP, EIF1AX, EPB41L3, EPHX1, FABP7, FADD, FAM110B, FBXO11, FBXO2,
FDXR, FEZ1, FGFR4, FGG, FGL1, FUCA1, GBP2, GDPD5, GLS, GLUL, GOLT1B, GPER1, GPR137B, GPX3, GSPT2, GSTT1, GTPBP8, GULP1, HAMP, HMOX1, HOMER3, HOPX, HS3ST2, ICAM2, IFI27,
IFT20, IGFBP6, IKBKE, IKZF1, IL17RB, IL1R1, IL32, IL6R, IPO13, ITGAE, ITGAV, ITGBL1, KCND3, KCNJ15, KCNJ16, KCNS3, KLF6, KLRB1, KRCC1, KRT19, LCK, LCN2, LEFTY1, LGMN, LSM1,
LY96, MAFB, MAMLD1, MBIP, MCOLN1, MEOX2, METRN, MFAP5, MGLL, MGP, MT1E, MT1F, MT1G, MT1H, MT1HL1, MT1X, MT2A, MT3, MUC2, MXD4, MXRA5, MZB1, NAT1, NMRK1, NMU,
NPRL2, NPTX2, OAT, OSBPL1A, P2RX5, PDZK1IP1, PELI1, PFKL, PHYH, PIK3IP1, PLAAT4, PLAU, PLS3, PLSCR4, PNKP, POU2AF1, PPIC, PRDX2, PTGES, PTPRD, PTTG1IP, PVALB, PYROXD1, QKI, RAB11FIP2,
RAB9A, RASSF1, RBKS, RECQL, RETSAT, RGS2, RHOB, RNF128, RP2, RPS27L, S100A11, S100A14, SAMSN1, SC5D, SCAF4, SDC2, SELENOP, SELENOW, SERPINA1, SERPINA3, SFTPB, SGCE, SLC17A7, SLC1A1, SLC1A3,
SLC25A38, SLC30A1, SLC35D1, SLC39A8, SMPDL3A, SPINK1, SRPX, SRPX2, STAT3, STK17A, STS, STUB1, STX12, SULT1A1, SV2B, SYBU, TENT5A, TEX10, TFPI, TFPI2, TGFA, THBS2, TMBIM1, TMEM176A, TMT1A,
TNFRSF11B, TNFRSF17, TNFRSF1A, TOB1, TRAM1, TRAPPC6A, TSC22D3, TXNIP, UBR7, UGT2A3, UPP1, VAMP1, VSIG4, VSNL1, VTCN1, VWA5A, ZBED2, ZHX2
